MYO9B
Homo sapiens, Harmonizome dataset LINCS L1000 CMAP CRISPR Knockout Consensus Signatures

myosin IXB. This gene encodes a member of the myosin family of actin-based molecular motor heavy chain proteins. The protein represents an unconventional myosin; it should not be confused with the conventional non-muscle myosin-9 (MYH9). The protein has four IQ motifs located in the neck domain that bind calmodulin, which serves as a light chain. The protein complex has a single-headed structure and exhibits processive movement on actin filaments toward the minus-end. The protein also has rho-GTPase activity. Polymorphisms in this gene are associated with celiac disease and ulcerative colitis susceptibility. Multiple transcript variants encoding different isoforms have been found for this gene. [provided by RefSeq, Dec 2011] (NCBI Entrez Gene Database, 4650)

Link: https://ncbi.nlm.nih.gov/gene/4650
Set type: gene perturbation
Association: gene-gene associations by differential expression of gene A following perturbation of gene B
Measurement: gene expression by L1000 assay

Increased expression (249):
RPS4Y1, KDM5D, EIF1AY, SSBP2, GPM6B, S100P, SELENOP, PAK1, RNF167, FHL1, RTN2, NIBAN1, STAT3, NEBL, LGALS1, ACTA1, BRCA1, NPTX2, PGC, OLFM1, NTS, RAD51AP1, THBS4, CHRDL1, DES,
FIS1, ID1, MYBPC1, KRT18, CPE, FOXF1, ANXA3, TNNT1, WNT5A, CEP15, NPIPB3, CES1, SRSF1, CFD, ATXN1, EEF1A2, TTN, CNTN1, SET, POLE2, SFRP1, LITAF, COQ8A, ALDH1A3, ATP1A2,
FXYD6, HELLS, BMPR1A, PRDX2, FABP7, GPC3, DLK1, HAL, PBX1, CARHSP1, CXCL12, H2AZ2, TNNC1, GSTT1, ARID4A, ATAD2, FGF13, ITM2A, DDX3Y, GINS2, SPON1, NR2F1, CETN2, MYH2, MLF1,
EMP2, CLNS1A, MMP3, OIP5, SERPINA3, COQ2, PCSK1, GPM6A, PDE3B, PTGER3, CST3, NREP, ORM1, UGP2, FRZB, SDC2, LDB3, FLNA, OGN, IFITM1, KLHL41, COL4A5, MYL2, LGALS13, CSRP3,
CADM1, TPM3, COL1A2, MYBL2, NELL2, SPC25, ELOVL2, NTAQ1, SPARCL1, FZD6, LCP1, GPR37, CDC42, RHOA, SIRT3, PKIA, PSMC3IP, MFAP4, SYBU, LTB, F3, PXMP2, COL21A1, FCER1A, NFATC3,
TXNDC9, CAPZB, SDHAF3, HHEX, PTPRN2, MB, TRMT2B, FBXO5, OTULINL, ZNF652, AURKB, LRIG1, SRSF6, LOXL1, DLGAP5, GINS4, SVIL, MNDA, RCBTB2, TNNC2, DSCC1, MYO5C, RPL26, PEX2, MYL1,
RARRES2, AGPAT5, SEPTIN10, MRS2, MAP2K6, LPCAT1, ST3GAL5, SRP9, PTCH1, DHCR7, ANXA5, IL27RA, TAGLN2, ANKRD49, DMAC2L, JPT2, AGT, SNX7, PLN, RNASET2, TEAD4, ALDH1A2, USP13, DNMT3B, CDKN1C,
SORD, TMED2, NAE1, ATP2A2, ERH, E2F8, GPR183, EIF5A, NEFH, ARPC5, OAZ1, UBE2E3, PRKCB, CCNB1IP1, CACNB2, BLNK, SPAG16, CAAP1, CX3CR1, IFITM3, IDE, GEMIN2, SORBS1, TPM4, CSE1L,
SHCBP1, CXCR4, DHRS2, EIF4A1, SLC24A3, OPN3, IRX5, CA3, ID4, IL17RB, NMRK2, ACTN2, COG7, RAD54B, EPHX3, RNASEH2A, SYNGR3, NAMPT, CEP57, DCLRE1C, PLIN3, HOXA11, HOXA10, SEMA3A, TBC1D31,
CDS1, CCNA2, CCK, ERBB4, PIH1D1, CCNG1, PDZD2, NID1, NPM3, AGTPBP1, P2RY14, F2R, GATC, CAV2, HNRNPA3, TSPAN6, FXYD1, GPN3, AMPH, NCAPD3, TRAM1, SGMS1, PTGES3, LYZ

Decreased expression (249):
WDR7, CXCL10, KRT14, NT5E, CXCL9, CA12, XIC, CTSD, H1-2, GREM1, SGK1, NEAT1, S100A8, PROM1, DNAJA3, TCTA, BASP1, GADD45A, SIK1, INHBA, KIF13B, GPNMB, RGS16, TRIM29, CXCL11,
FTH1, PLAAT4, SQSTM1, PAN2, XPO7, GOLIM4, SPRED2, MFAP5, HMOX1, H2BC12, CXCL14, ALDH7A1, CYP27B1, H2BC5, SERPINI1, KRT23, MVP, OSBPL10, STAT1, POU2AF1, MBD2, GSDMB, SLC20A1, GRN, SCPEP1,
CLTB, RRAGC, INHBB, ADM, CTSS, PITX3, OSBPL3, CASP10, HTRA1, EPS8, TNFRSF10B, NCDN, SERPINB5, UBA1, H2AC6, MTUS1, CCN3, GBP1, VCAM1, SCRG1, VEGFC, CHST15, UBE2L6, RND3, DNAJB2,
MFHAS1, SMC1A, KLF2, CMAHP, PLXNC1, CD38, SCGB2A2, PFKP, SPATA20, DDX3X, JUP, AQP1, CLCN3, REXO2, CD14, PCK1, KRAS, TRIB2, SLC39A14, AMIGO2, DEPTOR, TSC22D1, PTK2B, HSD17B2, CTSA,
ANPEP, RGS4, PBLD, NID2, TBC1D5, CDKN1A, GAS6, TEX261, TAP1, MALL, IDO1, P2RX5, SLC3A2, MAGEA3, DPP4, PARP12, APLP2, APOL1, EFNA1, GCNT3, CD40, ALDH8A1, ZFP36L2, IPO13, LRPAP1,
SUGCT, EPHX2, EPYC, PPP3CA, DAPK1, TRAPPC6A, BAMBI, SAT1, PLPPR4, TPP1, SLC7A7, PYGB, NUPR1, SPINK1, BICC1, COL10A1, RANGAP1, PIK3CA, KLF5, ENTPD4, MUC1, LBH, SLC4A4, MFGE8, DCT,
SLC3A1, IVNS1ABP, WASL, CP, DYNLL1, IRF1, C1QB, TMEM176B, GPX2, PRSS3, KRT5, CDC20, KRT7, SLC35D1, ITGB4, S100A9, MYO1D, BMP4, POLR2F, SNAI2, PRKCSH, SEC14L1, NDUFV1, CDH17, SKAP2,
TMEM140, SLC2A1, ACO2, PLK1, LRRC59, BTN3A3, UROD, CCND3, PXDC1, ITGB2, GALNT1, LGALS4, KIAA0930, MAST4, KRT15, ARFIP1, RSAD2, CHST2, COL11A1, POSTN, GM2A, PFKM, ELF5, CES3, CEACAM1,
SH3BGRL, PLAT, GPI, FNDC3B, WWP2, DEPP1, DGKA, TMPRSS2, MAN1C1, PLXNB2, RCAN1, DPM3, EHF, STS, VPS4B, TSPAN7, TNFRSF17, LMNA, FAT1, THBS2, WDR13, CTSB, ZNF395, HS2ST1, FSCN1,
PICALM, TFEC, ITGA3, CDK5RAP3, SERPINE1, EHD3, ZC3H12A, PSMD4, ACOX1, PRAME, BTG1, BGN, GSTA1, TES, LTBP2, BRD4, GULP1, AIM2, MLLT3, PLK2, PFN2, ADAMDEC1, RAPGEF2, TXLNA
